# growth hormone_mouse_3T3-F442A adipocytes_GDS1489_ligand:12

Organism: Mus musculus
Source: Enrichr library Ligand Perturbations from GEO
Set type: genes differentially expressed after treatment with a ligand
Resource: http://www.ncbi.nlm.nih.gov/geo/

Up-regulated or higher (278):
Grcc10 Dnajc9 Fkbp11 Brk1 Mcrip1 H3f3a Pdrg1 Pcbp2 Txndc5 Pttg1ip Col6a1 Arpc3 Rpl41 Gsto1 Ppib Klf5 Ndufv1 Cd302 H2-L Ephx1 Tspo Eif4a2 Hagh Gbp7 Fkbp5
Gyg1 Nabp1 Txn1 Fbxo45 Ywhaz Tspan4 Serpinb6a Rpl28 Ptpn1 Ubb Fads1 Sod1 Mpp1 Ccl9 Rabac1 Ctsb Pcbp1 Mdm2 Bid Nt5dc2 Sdhb Grina Tbc1d14 Gabarap Gas6
Glmp Anapc5 Ndufa9 Tmsb4x Cdkn1a Npc2 Gadd45g Actg1 Polr2l Vegfb Rnf181 Tns2 Ccdc80 Cebpd Sec61g Tmem165 Ndufb11 Uqcrq Cox5b Zmat3 Hint1 Slc5a6 Anxa6 Tmod3 Plp2
B4galt1 Nrbp2 Arln Mfge8 Srpra Prpf6 Uqcrc1 Gm2a Esyt1 F3 Ly6c1 Znrf2 Ctsz Rac1 Dpp7 Bnip3 H2-K1 Atp6v1b2 Bri3 Apcdd1 Sidt2 Hoxd8 Cish Tmem234 Laptm4b
Col1a2 Gpx4 St3gal4 BC004004 Znhit1 Col4a2 Fth1 Serpina3g H2-T11-ps Sra1 Ncbp2as2 Gpc4 Actr3 Ap2a2 Msrb1 Arhgdia Bsg Clic4 Atp6v0b Dstn Gm10221 Nrep Xbp1 Phlda3 Akt1
Rbms2 Rps6 Slc25a4 Xpr1 Cd81 Asnsd1 Cfd GM19491 Calm1 Asns Arxes2 Rnasek Cbfb Tcn2 Mt1 H2-T22 Igf1 Copz1 Slirp Lamp1 Tmem176b Rnf19b Psmb3 Ndufa7 Uqcr10
Psap Pten Atp5mk Pdia4 Scp2 Angptl2 Atp11a Cox6a1 Calm2 Prnp Ift88 Zfp706 Cst3 Hsp90b1 Tgoln1 Retsat Igf2 Nnt Ghr H2-D1 Ube2r2 Vkorc1 Prdx4 Pik3r1 Paip2b
Gstt1 Rragc Slc1a4 Vegfa Hexa Ndufb8 Atp5po Wdr1 Dynll1 Pomp Igfals Akr1a1 Ifi35 Capn6 Gnai2 Apod Rps24 Psmb8 Ndufb9 Rars1 Dnaaf10 Cp Cltc Lmna Map1lc3b
Cd14 Mgst3 Ddt Vps28 Arl2bp Pgls Ccl5 Col6a3 Gspt1 Smpd1 H2-K2 Adipoq Evi5 Ccng1 Fkbp1a Rpn2 Suclg2 Pim3 Hspa5 Abracl Errfi1 Socs2 Lgals2 Uqcrh Atp6v0e2
Trappc2l Glipr2 Nupr1 Ldaf1 Chp1 Glrx3 Ppa1 Ptma Atp1b3 Rgs16 Ei24 Plac8 Atp13a2 Atp6v0d1 Abhd5 H2-Q7 Prkcsh Ctsa Sat1 Oxct1 Lgals1 Arl6ip1 Ctsd Tnip1 Ndufb5
Ybx1 Tmem176a Xdh Cd63 Elovl5 Rras Agt Sun2 Rnaset2a Tpt1 Gnai3 Adrb3 Scarb1 Atp6v0c Gnas Adipor2 Laptm4a Col5a2 Ugdh Fkbp9 Eif3g LOC100504882 Pnpla2 Cd99 Lta4h
Psmb9 Ccl6 Lgals3bp

Down-regulated or lower (322):
Prxl2a, S100a4, Rpl13, Nutf2, Atp5f1c, Morf4l2, Pgam1, Ndufs1, Pcolce, Rps11, Zfand5, Apoc1, Rps16-ps2, Dhrs7, Gapdh, Slc25a10, Dbt, Ech1, Ca3, Degs1, Naca, Cavin1, Cyp2f2, Gstm1, Mat2a,
Ccl2, Ppia, Lmo4, Cd1d2, Pgk1, Cebpb, Rps7, Nptn, Rex1bd, Etfa, Znrd2, Col6a2, Hmgcs1, Stat3, Septin10, Dusp1, Tagln2, Osmr, Prkar1a, Aoc3, Tmem205, Hadhb, Apmap, Fah, Cpd,
Hp, Itm2b, Rarres2, Rpl6, Rnf141, Thbs2, Pygb, Ptx3, Cxcl5, Echs1, Prkaca, Rplp1, Ywhab, Psmd1, Reep6, Aldoa, Septin7, Ywhaq, Arih1, Pgm2, Lipe, Chd4, Atp5f1a, Idi1, Timm17a,
Etfb, Cd1d1, Aplp2, Selenof, Clk1, Psme2, Pkm, Lama4, Mmp3, Rgs2, Acly, Srsf6, Dcn, Comt, Pdcd4, Cfl1, Psmb7, Capns1, Ptcd3, Galnt2, Pdia3, Dhrs7b, Cd164, Ifi27, Gbp2,
Tst, Cox7b, Ran, Nsdhl, Scd1, Nedd4, Dag1, Arpc1b, Ppp1cb, Tsc22d1, Pdgfra, Ube2h, Nnmt, Rps23, Marveld1, Rpl18, Rps10, Rps19, Higd2a, Lpin1, Marcks, Ifi27l2a, Rab18, Cxcl12, Postn,
Cat, Ndufs2, Psma2, Cavin2, Enpp2, Rpl36, Hibadh, Unc50, Dap, Prdx1, Tomm7, Rhob, Esd, Suclg1, Idh1, Sfxn1, Col4a1, Pdhb, Cyp4v3, Saa3, Tank, MARC2, Rack1, Dbi, Rps15a,
Coq9, Pcdhga10, Mylk, Psmc2, Rps17, Gnpat, Isoc1, Lpl, Arglu1, Ptp4a1, Ltc4s, Rps3, Fbln2, Dnajb9, Atp6v1g1, Sod2, Rpl27a-ps4, Hspa8, Gsk3a, Tkt, Ldha, Hsd17b10, Srsf5, Rps26, Ctps1,
Rps5, Pkd2, Rin2, Eef1a1, Rpl27a, Bcat2, Thbs1, Ndufab1, Gm14326, Gcsh, Hspe1, Rps18-ps6, Rpl21, Ormdl3, Fscn1, Eef2, Extl3, Anxa8, Impdh1, Pdha1, Chchd3, Tle5, C9orf72, Itgb1, Lox,
Gas1, Gm15772, Lrp1, Bcl6, Ugt1a10, Eif4ebp1, Ctsl, Rpl23a, Dld, Ndufb3, Reep5, Slc25a1, Gm4354, Taldo1, Npm1, Pcyox1, Ldlr, Hsd17b12, Psma5, Tpi1, Park7, Pold4, Hif1a, Hspd1, Rpl34,
Hsd11b1, H3c14, Col3a1, Skp1, Psmc6, Rsrp1, Hnrnph1, Lcn2, Psma3, Plk3, Chi3l1, Hsp90ab1, Rps27a, Mc2r, Wfdc21, Cav1, Pcx, Anxa5, Ppp2r5a, Fdps, Cxcl1, Cct5, Pabpc1, S100a6, Rpsa-ps10,
Mccc1, Bbln, Eno1b, Fasn, Zfp36l1, Jund, Cs, Fmr1, Apoc2, Ndfip1, S100a11, C4a, Rpl10a, Cyb5r3, Hk1, Rps3a1, Mdh2, Rps2, Itih4, Plin4, Gstz1, Retn, Rps27rt, Ifitm3, Fmc1,
Anxa1, Sfrp2, Gm11353, Psma6, Hadh, Rpl5, Rnf11, Pnrc2, Camp, Gng12, Fcf1, Gstp1, Rnf10, Csad, Bckdhb, Ubd, Tuba1c, Dipk2a, Cidec, Anxa2, C3, Nrp1, Mgst1, Cavin3, Adig,
Orm1, Rpl37, Acaa2, Cdkn2c, Plin2, Rplp0, Noct, Scd2, Cox6c, Rpl13a, Plpp1, Mbnl1, Ext1, S100a13, Rpl3, Mknk2, Cnih1, Sqle, Psma1, Ndufs3, Spp1, Ccl7

Study: GDS1489
